# Azlocillin

Organism: Homo sapiens
Source: Enrichr library LINCS L1000 Chem Pert Consensus Sigs
Set type: genes differentially expressed after treatment with a drug or compound
Resource: https://maayanlab.cloud/sigcom-lincs/#/Download

Up-regulated or higher (247):
ALDH3A1, PIPOX, FABP1, PKP4, CDS2, SPTBN1, PALLD, HPD, MTCL1, BBOX1, SERPINF2, CEACAM5, MUC2, NUDT4, BIK, KANK1, APOM, EPHB2, HPX, MNDA, MLLT3, FLI1, EXPH5, MELK, SLC4A1,
RNF43, SUMO3, PHLDA1, OLFM4, EPB41L2, MICU2, CNPY3, ABCC6, TNFSF10, KRT6A, CPVL, SERPINC1, PRUNE2, TNS3, GPX1, KBTBD11, CORO1A, ACTG2, CAVIN2, ST3GAL6, NTRK2, AGTR1, SLC39A8, ALDOB, DYSF,
THBS4, ARG1, CAMK2N1, IFRD2, AHSP, CYC1, FCER1A, PLG, HP, SORBS1, DPEP1, PAK1, NEBL, VPS51, RBM47, RPIA, APOA2, ALDH8A1, MPHOSPH8, VSNL1, SALL1, CDK6, CYP4A11, BCL11A, ITGA6,
MYCL, L1TD1, ADD3, ASRGL1, ACSM5, FABP5, CA2, APOA1, CTSH, GATM, ZNF91, ST6GAL1, CYP2J2, CD44, IFT88, EPHA2, ABHD2, DFFB, DES, CDH1, DACH1, DNASE1L3, RGS5, HMG20B, TYROBP,
KIT, TGFBI, SYNJ2, PLCB4, NOX1, SH3YL1, OXTR, AOC1, PIP4K2B, RPS4Y1, CYP2E1, ANXA3, AQP3, BAD, SPINT2, SELENOP, BID, MET, YWHAE, SLCO1B3, MID1, CDH6, CTBP2, IL1RN, RHOBTB3,
G0S2, TPM4, HBB, ALDH1A1, GGH, TFF1, TGFBR2, PLAC8, PLBD1, AGT, DIO1, DKK3, LEFTY1, FERMT2, ALDH1L1, HBD, C1QB, BHMT, FOXF1, VTN, CYP4F3, UBE2S, HSD11B2, CNN1, DLGAP5,
FGFR3, TAL1, ADGRE2, TNFRSF11B, CST1, CD14, TBC1D4, ITGA4, CALB1, HLF, SORL1, SMC1A, AHSG, CSF1R, S100A12, DIXDC1, SATB2, SRPX, SIRT3, MGLL, SNRNP25, MMP12, ZBTB20, POLR1D, RHOB,
GPX2, DEPTOR, TOR1A, HMGCS2, ACOX2, SERPINB9, GLYAT, EFEMP1, KRT15, CD9, ZMYM2, SPINK4, JUP, CST7, RBKS, CRYL1, EIF1AY, FHL1, DIPK1A, MRPL57, LPP, MRPS2, SPRY2, CPPED1, KLHDC2,
CD93, FGL2, PKIG, F2RL1, CCL2, TRIM29, PRDX2, TRIP6, RAPGEF2, RNASE6, SLC27A2, ALDH2, FYB1, MARCKSL1, CEACAM6, FLT3, KDM5D, LXN, AUTS2, PAH, SLC17A3, PGGHG, CAPG, MYRIP, SPRR2B,
CLEC4A, CSRP1, PTPRD, C1QA, NACC2, MSRB1, CANT1, ERBB4, SRRM1, KCNJ16, NOX4, LIPG, JCHAIN, SLC47A1, UPB1, IRF8, LYZ, HSPA2, PUF60, DPYS, LRP4, PTTG1IP

Down-regulated or lower (241):
ABCA12, ADAM12, ADAM8, ADAMTS5, AGA, ALOX5, AMIGO2, ANK3, ANO3, ANXA10, APOD, ASNS, ATF3, ATF4, ATP2B1, ATP6V1D, BET1, BEX1, BPIFA1, BST2, BTG1, BTG3, C3, CALU, CAPN2,
CCL20, CCN1, CD22, CD40, CD52, CD55, CDC25B, CEMIP2, CFH, CHAC1, CHGB, CLGN, COL10A1, COL11A1, COL15A1, COL3A1, COL6A1, COL6A2, COMP, CPM, CRELD2, CTSK, CYB5R2, CYP1B1, CYP27B1,
DCN, DDIT3, DDIT4, DDR2, DFFA, DHRS2, DKK1, DLK1, DNAJC12, DNAJC7, DNALI1, DRC9, EFNA5, EGFL6, EGR2, EGR3, EIF1B, ELF4, ELF5, ENPP1, ENTPD4, FAIM, FAP, FASN, FBXL12,
FCMR, FGL1, FLRT3, FOXO1, G6PD, GABRP, GAS1, GCG, GEM, GGCT, GNAS, GOLGA8A, GOLM1, GRB10, GRB7, GREB1, GRIA2, GULP1, HERPUD1, HMGB3, HOXC6, HSD17B2, IDI1, IFRD1, IFT122,
IFT25, IGF1, IGFBP5, IL13RA2, IL1R1, IL6, INHBA, INHBE, IRS2, ISG20, ISLR, ITGB3BP, KCNG1, KIAA0753, KRT17, KRT19, KRT7, L1CAM, LAMA2, LAMB1, LAMP5, LGALS3BP, LGALS8, LIF, LIMCH1,
LMCD1, LMO4, LPAR1, LRRC15, LSM8, LUM, MAMLD1, MDK, MEIS2, MFAP1, MFAP5, MIA, MLF1, MMP11, MMP14, MMP2, MMP7, MOCOS, MOSPD1, MPDZ, MPHOSPH6, MRPS16, MSX1, MXRA5, NAP1L3,
NBPF10, NFASC, NR3C1, NRBF2, NUPR1, NVL, OBSL1, PAPSS2, PCDH17, PCLO, PCOLCE, PCSK6, PDE4DIP, PDGFRA, PDGFRL, PDIA3, PEG10, PEG3, PHF20, PHYH, PLA2G4A, PLCXD1, PLTP, PLXNA3, PNMA8A,
POU2AF1, PRAME, PRELP, PROS1, PRPF19, PSD3, PTGIS, PTGS2, PTK7, RECQL, RETSAT, RGS4, RHOQ, RPS6KA2, RRAGC, SCG5, SDF2L1, SEC24C, SEC24D, SEMA3C, SERPINE2, SERPINF1, SFRP4, SFTPB, SH3BGRL,
SLC19A2, SLC1A4, SLC25A24, SLC75A1, SLPI, SNAI2, SND1, SPINK1, SSR4, SST, SSX1, STK26, SYT1, TAGLN2, TCAF1, TCEAL9, TCIRG1, TES, TFPI2, THBS1, THBS2, TM4SF4, TMEM158, TMEM45A, TMPRSS3,
TMSB15A, TNFAIP3, TOMM34, TRANK1, TRIM36, TRPS1, TSC22D3, TUSC3, TWIST1, TXNDC9, UBQLN2, VGLL3, VTCN1, WIF1, XBP1, YWHAB
